Set: Uridine
Species: Homo sapiens
Database: Enrichr library Proteomics Drug Atlas 2023
Set type: proteins whose abundance changes after treatment with a compound
Resource: https://www.nature.com/articles/s41587-022-01539-0

Up-regulated or higher (143):
- MTPN (myotrophin)
- BCLAF3 (BCLAF1 and THRAP3 family member 3)
- TSPAN5 (tetraspanin 5)
- ZNF543 (zinc finger protein 543)
- METTL8 (methyltransferase 8, tRNA N3-cytidine)
- ZNF692 (zinc finger protein 692)
- CHCHD4 (coiled-coil-helix-coiled-coil-helix domain containing 4)
- CRYBG2 (crystallin beta-gamma domain containing 2)
- TSEN54 (tRNA splicing endonuclease subunit 54)
- CLASRP (CLK4 associating serine/arginine rich protein)
- ZBTB44 (zinc finger and BTB domain containing 44)
- ZFPM1 (zinc finger protein, FOG family member 1)
- NUCB1 (nucleobindin 1)
- TNFRSF1A (TNF receptor superfamily member 1A)
- TFR2 (transferrin receptor 2)
- METTL9 (methyltransferase 9, His-X-His N1(pi)-histidine)
- PRR36 (proline rich 36)
- WSB1 (WD repeat and SOCS box containing 1)
- CDC42SE2 (CDC42 small effector 2)
- KDM4B (lysine demethylase 4B)
- ANKRD36 (ankyrin repeat domain 36)
- CCN3 (cellular communication network factor 3)
- RARA (retinoic acid receptor alpha)
- SPC24 (SPC24 component of NDC80 kinetochore complex)
- UBE2C (ubiquitin conjugating enzyme E2 C)
- ADCY6 (adenylate cyclase 6)
- MDK (midkine)
- KIAA0825 (KIAA0825)
- NF1 (neurofibromin 1)
- RBM48 (RNA binding motif protein 48)
- ZNF654 (zinc finger protein 654)
- SBSN (suprabasin)
- SLC19A2 (solute carrier family 19 member 2)
- SP100 (SP100 nuclear body protein)
- TBP (TATA-box binding protein)
- RPL36AL (ribosomal protein L36a like)
- GRAMD1A (GRAM domain containing 1A)
- MCFD2 (multiple coagulation factor deficiency 2, ER cargo receptor complex subunit)
- TMC6 (transmembrane channel like 6)
- DOCK11 (dedicator of cytokinesis 11)
- MRPL50 (mitochondrial ribosomal protein L50)
- TTLL7 (tubulin tyrosine ligase like 7)
- WWC2 (WW and C2 domain containing 2)
- WDFY2 (WD repeat and FYVE domain containing 2)
- GRID1 (glutamate ionotropic receptor delta type subunit 1)
- SPATA33 (spermatogenesis associated 33)
- DEPTOR (DEP domain containing MTOR interacting protein)
- ATP9A (ATPase phospholipid transporting 9A)
- MIEF1 (mitochondrial elongation factor 1)
- LARGE2 (LARGE xylosyl- and glucuronyltransferase 2)
- BDNF (brain derived neurotrophic factor)
- CEP112 (centrosomal protein 112)
- COX5A (cytochrome c oxidase subunit 5A)
- ZNF451 (zinc finger protein 451)
- TRIAP1 (TP53 regulated inhibitor of apoptosis 1)
- TANC2 (tetratricopeptide repeat, ankyrin repeat and coiled-coil containing 2)
- NEU3 (neuraminidase 3)
- DIXDC1 (DIX domain containing 1)
- CCDC14 (coiled-coil domain containing 14)
- IFIT3 (interferon induced protein with tetratricopeptide repeats 3)
- FAM219B (family with sequence similarity 219 member B)
- ZWINT (ZW10 interacting kinetochore protein)
- NAV2 (neuron navigator 2)
- EIF5A2 (eukaryotic translation initiation factor 5A2)
- GEMIN7 (gem nuclear organelle associated protein 7)
- PIGX (phosphatidylinositol glycan anchor biosynthesis class X)
- PCOLCE2 (procollagen C-endopeptidase enhancer 2)
- DAPK2 (death associated protein kinase 2)
- INPP5J (inositol polyphosphate-5-phosphatase J)
- PLCB4 (phospholipase C beta 4)
- OSGIN1 (oxidative stress induced growth inhibitor 1)
- EPOP (elongin BC and polycomb repressive complex 2 associated protein)
- GRHL1 (grainyhead like transcription factor 1)
- ULK1 (unc-51 like autophagy activating kinase 1)
- PABPC1 (poly(A) binding protein cytoplasmic 1)
- SLC35F6 (solute carrier family 35 member F6)
- PHF1 (PHD finger protein 1)
- NDUFB8 (NADH:ubiquinone oxidoreductase subunit B8)
- TSC22D2 (TSC22 domain family member 2)
- KDELR1 (KDEL endoplasmic reticulum protein retention receptor 1)
- ZSCAN29 (zinc finger and SCAN domain containing 29)
- COMMD8 (COMM domain containing 8)
- GABPB1 (GA binding protein transcription factor subunit beta 1)
- MED8 (mediator complex subunit 8)
- ATP5PF (ATP synthase peripheral stalk subunit F6)
- PFKFB4 (6-phosphofructo-2-kinase/fructose-2,6-biphosphatase 4)
- FBXL2 (F-box and leucine rich repeat protein 2)
- ZNF100 (zinc finger protein 100)
- TMEM192 (transmembrane protein 192)
- ARL16 (ARF like GTPase 16)
- MARK2 (microtubule affinity regulating kinase 2)
- ZNF92 (zinc finger protein 92)
- SH3RF2 (SH3 domain containing ring finger 2)
- UBE2E2 (ubiquitin conjugating enzyme E2 E2)
- LYST (lysosomal trafficking regulator)
- SMIM26 (small integral membrane protein 26)
- ACSL6 (acyl-CoA synthetase long chain family member 6)
- ASTE1 (asteroid structure-specific endonuclease 1)
- YDJC (YdjC chitooligosaccharide deacetylase homolog)
- SERAC1 (serine active site containing 1)
- DNAH8 (dynein axonemal heavy chain 8)
- RASSF3 (Ras association domain family member 3)
- TPK1 (thiamin pyrophosphokinase 1)
- CKM (creatine kinase, M-type)
- MTA1 (metastasis associated 1)
- TBC1D16 (TBC1 domain family member 16)
- KRT8 (keratin 8)
- SELENOF (selenoprotein F)
- CLDN3 (claudin 3)
- POLR2H (RNA polymerase II, I and III subunit H)
- SERF2 (small EDRK-rich factor 2)
- RTN4RL2 (reticulon 4 receptor like 2)
- DNM1 (dynamin 1)
- NDUFAB1 (NADH:ubiquinone oxidoreductase subunit AB1)
- ZNF236 (zinc finger protein 236)
- ATXN2 (ataxin 2)
- MSX2 (msh homeobox 2)
- C1D (C1D nuclear receptor corepressor)
- LMF2 (lipase maturation factor 2)
- TFPI (tissue factor pathway inhibitor)
- CALM2 (calmodulin 2)
- FANCL (FA complementation group L)
- PSMD4 (proteasome 26S subunit ubiquitin receptor, non-ATPase 4)
- LSM11 (LSM11, U7 small nuclear RNA associated)
- METAP2 (methionyl aminopeptidase 2)
- PROS1 (protein S)
- SPSB3 (splA/ryanodine receptor domain and SOCS box containing 3)
- ZNF22 (zinc finger protein 22)
- NABP1 (nucleic acid binding protein 1)
- MIDN (midnolin)
- LSM5 (LSM5 homolog, U6 small nuclear RNA and mRNA degradation associated)
- RPUSD1 (RNA pseudouridine synthase domain containing 1)
- ARG2 (arginase 2)
- NFE2L3 (NFE2 like bZIP transcription factor 3)
- PITX2 (paired like homeodomain 2)
- TMUB1 (transmembrane and ubiquitin like domain containing 1)
- TLL2 (tolloid like 2)
- EIF2B4 (eukaryotic translation initiation factor 2B subunit delta)
- E2F8 (E2F transcription factor 8)
- TRIM9 (tripartite motif containing 9)
- RPL34 (ribosomal protein L34)
- EEF2KMT (eukaryotic elongation factor 2 lysine methyltransferase)
- GAB1 (GRB2 associated binding protein 1)

Down-regulated or lower (143):
- AMOT (angiomotin)
- CRCP (CGRP receptor component)
- CES2 (carboxylesterase 2)
- USP19 (ubiquitin specific peptidase 19)
- IGFN1 (immunoglobulin like and fibronectin type III domain containing 1)
- ATXN1L (ataxin 1 like)
- RNF111 (ring finger protein 111)
- FBLIM1 (filamin binding LIM protein 1)
- PLEKHA4 (pleckstrin homology domain containing A4)
- PBX3 (PBX homeobox 3)
- PTPRB (protein tyrosine phosphatase receptor type B)
- INO80E (INO80 complex subunit E)
- CCSER2 (coiled-coil serine rich protein 2)
- GMCL2 (germ cell-less 2, spermatogenesis associated)
- SPPL2B (signal peptide peptidase like 2B)
- ACTN1 (actinin alpha 1)
- NLGN2 (neuroligin 2)
- CASP9 (caspase 9)
- HAL (histidine ammonia-lyase)
- TM2D3 (TM2 domain containing 3)
- TTC9C (tetratricopeptide repeat domain 9C)
- FAM133A (family with sequence similarity 133 member A)
- MYBPC1 (myosin binding protein C1)
- MYLK (myosin light chain kinase)
- ANKRD36C (ankyrin repeat domain 36C)
- HOXB9 (homeobox B9)
- ZFPL1 (zinc finger protein like 1)
- SMAD3 (SMAD family member 3)
- METTL26 (methyltransferase like 26)
- ZNF239 (zinc finger protein 239)
- CCDC90B (coiled-coil domain containing 90B)
- KMT2E (lysine methyltransferase 2E (inactive))
- MYO7B (myosin VIIB)
- PGBD2 (piggyBac transposable element derived 2)
- KMT2B (lysine methyltransferase 2B)
- SNX29 (sorting nexin 29)
- MYH3 (myosin heavy chain 3)
- ZBTB38 (zinc finger and BTB domain containing 38)
- FZD3 (frizzled class receptor 3)
- CINP (cyclin dependent kinase 2 interacting protein)
- RPL26 (ribosomal protein L26)
- INO80D (INO80 complex subunit D)
- TP73 (tumor protein p73)
- COL14A1 (collagen type XIV alpha 1 chain)
- HERC3 (HECT and RLD domain containing E3 ubiquitin protein ligase 3)
- CBX7 (chromobox 7)
- GJB3 (gap junction protein beta 3)
- RMDN2 (regulator of microtubule dynamics 2)
- MAPK14 (mitogen-activated protein kinase 14)
- CRELD1 (CRELD disulfide isomerase 1)
- TGFB1I1 (transforming growth factor beta 1 induced transcript 1)
- ATF6B (activating transcription factor 6 beta)
- RWDD3 (RWD domain containing 3)
- GUK1 (guanylate kinase 1)
- COX18 (cytochrome c oxidase assembly factor COX18)
- DOP1A (DOP1 leucine zipper like protein A)
- VGF (VGF nerve growth factor inducible)
- TREX1 (three prime repair exonuclease 1)
- ARID5B (AT-rich interaction domain 5B)
- SRXN1 (sulfiredoxin 1)
- NR1D2 (nuclear receptor subfamily 1 group D member 2)
- ONECUT3 (one cut homeobox 3)
- TTYH3 (tweety family member 3)
- SYNE4 (spectrin repeat containing nuclear envelope family member 4)
- IRX4 (iroquois homeobox 4)
- CTDNEP1 (CTD nuclear envelope phosphatase 1)
- ACVR2A (activin A receptor type 2A)
- ABHD2 (abhydrolase domain containing 2, acylglycerol lipase)
- LAMA2 (laminin subunit alpha 2)
- GATA6 (GATA binding protein 6)
- HHEX (hematopoietically expressed homeobox)
- MAP2K5 (mitogen-activated protein kinase kinase 5)
- HSPA1L (heat shock protein family A (Hsp70) member 1 like)
- SNTA1 (syntrophin alpha 1)
- FZD7 (frizzled class receptor 7)
- SLC38A9 (solute carrier family 38 member 9)
- SPOPL (speckle type BTB/POZ protein like)
- ZNF839 (zinc finger protein 839)
- FLYWCH1 (FLYWCH-type zinc finger 1)
- CRIP1 (cysteine rich protein 1)
- PKNOX1 (PBX/knotted 1 homeobox 1)
- DDAH2 (DDAH family member 2, ADMA-independent)
- TET1 (tet methylcytosine dioxygenase 1)
- PDZD11 (PDZ domain containing 11)
- PLEKHM1 (pleckstrin homology and RUN domain containing M1)
- SURF4 (surfeit 4)
- CASZ1 (castor zinc finger 1)
- ZFP36 (ZFP36 zinc finger CCCH-type)
- ALG3 (ALG3 alpha-1,3- mannosyltransferase)
- FAM185A (family with sequence similarity 185 member A)
- LMCD1 (LIM and cysteine rich domains 1)
- STK16 (serine/threonine kinase 16)
- ZNF362 (zinc finger protein 362)
- DYNC2LI1 (dynein cytoplasmic 2 light intermediate chain 1)
- CABLES2 (Cdk5 and Abl enzyme substrate 2)
- NECTIN1 (nectin cell adhesion molecule 1)
- ZNF431 (zinc finger protein 431)
- ZNF799 (zinc finger protein 799)
- AMPD1 (adenosine monophosphate deaminase 1)
- SLC25A26 (solute carrier family 25 member 26)
- GTF3C6 (general transcription factor IIIC subunit 6)
- PBLD (phenazine biosynthesis like protein domain containing)
- PIP (prolactin induced protein)
- NAGPA (N-acetylglucosamine-1-phosphodiester alpha-N-acetylglucosaminidase)
- LYRM7 (LYR motif containing 7)
- DSTYK (dual serine/threonine and tyrosine protein kinase)
- EIF4EBP2 (eukaryotic translation initiation factor 4E binding protein 2)
- SET (SET nuclear proto-oncogene)
- TTLL4 (tubulin tyrosine ligase like 4)
- RELT (RELT TNF receptor)
- AZGP1 (alpha-2-glycoprotein 1, zinc-binding)
- MISP3 (MISP family member 3)
- ADCY10 (adenylate cyclase 10)
- BTBD3 (BTB domain containing 3)
- NRBF2 (nuclear receptor binding factor 2)
- VMP1 (vacuole membrane protein 1)
- ZNF623 (zinc finger protein 623)
- CDPF1 (cysteine rich DPF motif domain containing 1)
- TBX3 (T-box transcription factor 3)
- POF1B (POF1B actin binding protein)
- PREX1 (phosphatidylinositol-3,4,5-trisphosphate dependent Rac exchange factor 1)
- DROSHA (drosha ribonuclease III)
- DNPH1 (2'-deoxynucleoside 5'-phosphate N-hydrolase 1)
- COX19 (cytochrome c oxidase assembly factor COX19)
- RUSC2 (RUN and SH3 domain containing 2)
- DNAJC6 (DnaJ heat shock protein family (Hsp40) member C6)
- TMEM40 (transmembrane protein 40)
- CAPZB (capping actin protein of muscle Z-line subunit beta)
- ABHD18 (abhydrolase domain containing 18)
- ZG16B (zymogen granule protein 16B)
- CCSER1 (coiled-coil serine rich protein 1)
- TMEM242 (transmembrane protein 242)
- BAHCC1 (BAH domain and coiled-coil containing 1)
- TIMM22 (translocase of inner mitochondrial membrane 22)
- ZNF175 (zinc finger protein 175)
- LAPTM4A (lysosomal protein transmembrane 4 alpha)
- MMGT1 (membrane magnesium transporter 1)
- BDH2 (3-hydroxybutyrate dehydrogenase 2)
- NEIL1 (nei like DNA glycosylase 1)
- ZNF516 (zinc finger protein 516)
- LENG1 (leukocyte receptor cluster member 1)
- FLNB (filamin B)
- POTEI (POTE ankyrin domain family member I)
